Organism: Homo sapiens
Source: Enrichr library RNA-Seq Disease Gene and Drug Signatures from GEO
Set type: genes differentially expressed between conditions of a GEO RNA-seq study
Resource: http://www.ncbi.nlm.nih.gov/geo/

Up-regulated or higher (498):
OGDH, GCC1, DPP8, HSPD1, SIRT1, CHTOP, TWF1, KRCC1, DNM2, H2BC5, TRIM25, DDX3Y, AREL1, HSP90AB1, CKS2, HNRNPUL2-BSCL2, ATF3, C4B, EEIG1, UPF1, CKS1B, DHX36, ARRDC3, PABPC4, HUWE1,
NOP58, MORF4L1, MKNK2, ZZZ3, PAF1, TM9SF3, OSBP, H2AC6, LAMP1, EIF4G2, DHX30, PARP1, SMARCA4, SNX5, CCAR1, GLS, ABCF3, SQSTM1, AFG3L2, INTS7, EIF1, RPS20, CGGBP1, SLBP, SCAMP2,
CIRBP, MEGF9, TMEM106B, HP1BP3, PPP6R3, RPL12, FAM168B, NMD3, TTC17, MT-CO1, TLN1, NCOA4, POLR2A, SLC7A11, ZFAND5, PNPLA2, TSPY10, HSPA5, SFPQ, EPB41, RBM38, SPTAN1, CALM1, GNL2, LRRC58,
PDIA6, CANX, MIDN, CBX5, CBX4, EEF2, SUCO, AP1G1, TXNRD1, HEXIM1, RNF168, EIF3A, SLC1A5, CCT8, RNPS1, CKAP5, KLHL15, TMEM87A, CYP51A1, SOD2, RRBP1, DDX1, EIF4EBP2, PRRC2C, ARID5A,
IGLV2-8, CLK2, HSPA1B, ASNS, TERF2IP, RPN2, UHRF1, CPNE1, NR1D2, NUFIP2, KAT7, NPM1, FXR1, CHERP, MKI67, WASHC4, CSDE1, ANKHD1, HNRNPAB, WNK1, UBC, RAVER1, SLC16A1, SRSF5, SRXN1,
RBM5, SARAF, CHD8, NPLOC4, MADD, CNNM4, HLA-C, AP3D1, KIDINS220, SNRNP200, FAM111B, SMC4, COPB1, VAMP7, ATP2A2, AFF4, HNRNPA2B1, EIF3J, ETV5, MAGEA4, DCC, HMGB2, UBE2V2, GLE1, E2F1,
MAPK1, RPL28, FBXO45, PCYOX1, MT-ATP8, NOMO3, SNX2, YBX1, MFAP1, SNX11, H2BC11, MFN2, H4C9, GAPDH, MT-ATP6, DNAJA1, TNPO1, PDIA3, NEU1, ZBTB43, CALR, NAP1L1, PDPK1, TMED2, ETV3,
C6orf62, TXNIP, PNRC2, GUSB, H4C14, MIA3, GTPBP4, EIF4A1, RBM10, EIF4A3, CCT4, FKBP5, DLD, HDLBP, H2AC19, KLHL12, MT-CYB, TMEM184C, HYAL2, BAG6, MRFAP1, CCNT1, ARL6IP6, OGA, SEH1L,
PGD, PSMD2, CEBPZ, HSPA9, NOMO1, HMGCR, SLC7A5, FLNA, JUND, UBB, MT-CO2, DNAJB1, PPP1R10, RTN3, GANAB, TRA2B, GBF1, TMEM209, AC010970, KANSL3, CHD2, SMARCD1, CLCN3, RABGGTB, IER5,
MTOR, H2BC12L, GNS, H2BC4, DNAJB6, DLST, PTPN11, ZNF106, TARS1, TOR1AIP2, MIER1, SMARCA5, SMG8, DESI2, DENND4B, NCOA5, CCT2, SYT11, MCM6, DYNLL2, COG2, FUS, CLU, NARS1, DKC1,
TSPY9, DNAJC9, CCDC47, H1-2, STX5, DNAJC3, SF3A1, RAD21, MAN2B1, PSIP1, IGLC2, CSTF3, STIP1, IGHV1-2, RPL3, RBM14, PRPF8, NOP56, UBE3C, MT-ND4L, CTDSPL2, SLC25A44, STARD7, TRIM28, BTG1,
NASP, MT-ND4, RNF139, TMEM245, RPS28P7, CPD, CASC3, ATF4, PDPR, ZKSCAN1, ELOVL4, SLC25A3, HYCC1, ARFGAP2, BZW1, TPR, MKRN1, DDX3X, IDI1, G3BP1, SESN2, ARIH1, DAG1, RBM8A, PANK3,
PRRC2B, NUP98, HS6ST1, PNPLA8, HSPH1, ANKHD1-EIF4EBP3, RGMB, HSP90B1, CDKN1A, IMPDH2, USP38, FTL, CNOT7, UBAP2, PLEKHB2, SLC38A2, RALGAPA1, CNOT1, CTNNB1, HMGXB4, RPS12, RABGAP1, IGHE, MTRNR2L8, MTPN,
APLP2, OS9, OPA1, POM121C, DNMT1, VCP, ILF3, SLC3A2, TOR1B, ACIN1, PTMA, FBXL3, NEK9, MAP3K2, PTBP1, UGCG, AHCTF1, CEP350, PRRC2A, OSER1, TUFT1, JUN, MAT2B, EIF4G1, PI4KA,
YWHAG, CTR9, SUPT6H, EWSR1, NFYA, CSGALNACT2, ARL6IP1, GATM, SPAG9, TOP2A, ORAI1, HSP90AA1, ACTG1, MED1, NMT1, SERTAD1, MOB1A, MTHFD2, PXDN, RAB10, RNF114, CEP85, CHTF8, GCLC, ZC3HAV1,
PDCD6IP, CCT7, MLEC, NUCKS1, RPL36, PUM2, RALGAPB, PCNA, PCBP2, PPP1R15B, PSAT1, GGNBP2, DDOST, NONO, H2BC12, ASH2L, HECTD1, MTRNR2L12, ADI1, CHP1, MTATP6P1, NOC2L, NXF1, KPNA2, NUMA1,
CTSB, TFRC, H2AC11, PUF60, DHX9, PEG10, BNIP2, PABPC1, NSF, FAM53C, EEF1A1, SLF2, CBLL1, RIMOC1, SNIP1, LRPPRC, AGT, GCN1, DYNLL1, ANLN, SCAP, HMGXB3, COPA, CYCS, BRD2,
CPSF6, NOP53, PDIA4, NRBP1, WDR7, CFL1, RNF185, WDR26, PPP4R3B, BMS1, BCLAF1, EIF4A2, MT-ND2, UBE2S, INSIG1, RSL1D1, PSAP, SMC1A, TMBIM6, SLC25A5, MTF1, STAU1, TUBA1B, HYOU1, RRM2,
SENP2, ACTB, CHAC1, H3-3B, NUP188, GSKIP, TGFB1, NME1-NME2, NUCLEOLIN, EIF3CL, PSMA4, RBBP6, P4HB, SPTLC2, ZC3H18, EGR1, ODC1, TCP1, EIF4H, RNF38, CDK9, VTA1, CDK2AP2, SP4, HNRNPK,
CALU, THRAP3, OAT, ZNF687, DDB1, EPRS1, WDR82, UHMK1, MEPCE, PLRG1, RPS3, SRCAP, XRCC6, HERPUD1, CDC5L, IPO7, ZFR, TUBB3, TRAPPC10, HMGN2, PHF20, TUBB4B, H2BC21

Down-regulated or lower (498):
SH2D3C, RPL37, IRF2BP2, CDK4, INSR, EIF3C, TUBA3C, TP53INP1, WNT10A, HNRNPLL, MGAT3, NOTCH2NLA, RASGRP3, IRS1, XRCC5, ANP32E, IRF2, EHD3, TARDBP, POU2AF1, TCEA1, CCL3L3, RRAGD, SSR2, DDX17,
CD74, PRKD3, B2M, BTF3, DDX56, BAK1, ARF6, TENT5C, RPLP1, TMPO, ANXA2, ARHGAP31, NUP62, MBNL1, MTA2, TEC, EDNRB, CLEC7A, SET, BMP8B, CD180, HNRNPD, RBMX, DPYSL2, LIMD1,
TUBB, TCF4, CCDC50, XBP1, VIM, RPL24, SRGN, RORA, SNX18, PBX1, BCL2, SRSF3, IL6ST, MT-CO3, RPL19, KLHL6, RPL7A, ADAM10, CXXC5, CCND1, VPS37B, LRP12, RPS24, CCL3L1, PROK2,
MRPS2, SF3A2, P2RY8, UBE2QL1, EIF2AK3, SRSF7, RPS17, INAVA, RPS13, PPP1R18, PLEKHH3, MRPL34, IFNAR2, CDC42EP3, MARCKS, TXNDC5, VPS35, MYO5A, RNF19A, CORO1C, RBM12, MCM7, FUBP1, MAPKAPK2, OAS3,
ARL6IP5, ELK3, ARHGAP30, BTN2A2, AQP3, EEF1G, TMCC3, HDGF, RAB36, MYL6, CELF2, CORO1A, RPS11, CADM1, PGAM1, BCOR, BCAP31, ATL3, INPP5D, KDM2A, MGAT2, MEF2C, IGLC1, PHF19, TRAM1,
PPP1R2, RPL11, EMP3, MSH2, FAM117A, PTPA, SHROOM3, IGHA2, JADE2, EYA2, PDCD4, SELENOI, FNDC3B, NFE2L3, PALM2AKAP2, PEA15, ARHGEF2, RHOH, KIAA0040, RPL32, RACK1, NDUFV2, FLI1, PPIB, TRIM47,
TNFAIP3, BHLHE41, LRRK1, CREB3L2, WIPF1, GALM, RPSA, TPD52, WIPI1, TXNDC11, CDC42SE2, CLIC1, CXCR4, ATP5IF1, BUB3, IGSF11, HNRNPA1, CBX3, NCOA3, PRDM5, MYBL2, MRPS16, TCF3, STAG2, EIF5,
NRAS, ADORA2A, OAS1, PRMT1, ERICH3, GOLGA8S, IGLL5, NLRP11, TMEM184B, KLF13, MAZ, RPS18, CPNE5, IGKJ1, CYTH1, MBD2, TRBC1, TNFRSF17, TPM4, CCL3, DAPK1, RBM47, NDNF, PDE7A, RAB33A,
RALGPS2, ROR2, MEF2D, E2F2, CPEB4, CASP10, OTUD1, RPS21, NXPE3, HMGN4, CHST12, EHD4, RPL31, HOMER3, HNRNPDL, VSTM4, DDX5, SPSB1, ILF2, CLTC, RPLP2, RPL37A, RPS16, CCND2, ZBTB38,
RAPGEF1, RPL18A, SYNGR2, TMPRSS3, ENO1, MYCL, POLE3, RHOU, TPT1, PCBP1, OST4, ALDOA, PSMB3, PRCC, KMT2E, ITGA4, KDELR1, BIRC3, APOBEC3B, FRMD6, CNDP2, SLC1A4, ANP32B, CSNK1E, CTDSP2,
UAP1, RPS5, PRDM1, SRSF1, RCC2, HMOX1, ZBTB7B, KANK1, HYCC2, SLC35C1, NOTCH2, GPRIN3, CNOT9, RAP1B, UBE2J1, SF3B1, IRAK1, PIM2, BLOC1S5-TXNDC5, SEC14L1, OTUD5, PRELID1, MAPK6, FAM197Y8, WDR6,
MAP3K5, GTF2A1, PDE4DIP, VOPP1, TRIM69, PKP2, BTG2, TRAF3, MTDH, GLDC, TBC1D14, MCL1, PRKD2, KLF10, RNF187, SETD7, GYPC, JCHAIN, RPS14, TNS3, CHST15, SRSF2, HNRNPA3, HVCN1, RPS15,
ST3GAL5, OGT, HNRNPF, CDKN2C, RPS28, IKZF3, SERF2, RPLP0, SPTBN1, SCRN1, MICB, ELL2, WDR1, SDC1, PLXNA4, RPS6, CDV3, DYNC1H1, SLC39A1, APH1A, MSL1, GOLPH3, SELPLG, ZMIZ1, RPL29,
SPCS1, TRIB1, ARPC2, RBBP4, MT-ND1, CABLES1, SH2B2, SLAMF7, SON, RPS8, LMNB1, CLIC4, CFLAR, RPS3A, SH3PXD2A, HIPK2, CHML, SAMD9L, ATP6V0E1, ORAI2, TUT4, NACA, TIFA, RPS23, BCL2L11,
LGALS1, S1PR2, AMACR, CHSY1, ATP6V1G1, RPS29, NME2, RPL35A, ADM, CYTIP, TBL1XR1, TSPY4, HNRNPL, CBX6, RAB8A, NHERF1, SEL1L, ICAM1, CAV1, CSK, FAU, ANXA6, TUBG1, RBM39, SLC38A1,
LAX1, AHNAK, B4GALT3, IKZF1, ASXL1, EIF5A, IRF4, RETREG2, CNOT6L, LDLRAP1, ARHGAP45, PKM, ARPC5L, RPL39, QPCT, ADO, RPL5, RPS10, RPS15A, LRRC14B, MB21D2, RHOBTB2, CASP3, TUBA4A, CD70,
CLN6, CPSF3, SELENOT, TRAM2, PPP1R16B, KEAP1, RAN, UBE2H, MRPL49, ANP32A, FMNL1, RPL27A, TAP1, SYNCRIP, CDS2, ZNF207, NCOA2, KCNA2, IFNLR1, RAC2, LARP1, SLC25A6, ZNF652, PRC1, IGKC,
FOXN3, ABHD2, RPL13A, DDX39A, HDAC9, MGAT1, SGK1, SUB1, RPS27A, STAT1, HINT1, BCL2L1, CLPTM1L, UBTF, SMIM18, TNIP1, ZNF217, MSN, GPR160, UCK2, ABHD4, TYMS, RASSF5, SRPK2, PDK1,
NUP210, KLF6, PIGM, OAS2, INPP4A, PRR5, HDAC7, EID1, SPCS3, PLK1, KCNK1, ATP8B2, ST3GAL1, DUSP5, KCNA3, PHACTR1, SFMBT2, IGKV3-20, KCNN3, RPL30, CD59, MAN1A1, PAK1, RPS7, CCR2,
RPL35, ARPP19, TMSB4X, GPI, CDT1, ACTR3, UBL4A, ADAR, IFNAR1, TOR3A, RPL41, KPNB1, SEC24A, PKN1, PPIA, FAM167A, IL6R, GLCCI1, CD28, NME1, CD48, MINDY2, CAPNS1

Gene set: NMP U266 4hr-10nM GSE56623
Study: GSE56623
